Organism: Homo sapiens
Source: KEA3, L1000FWD kinase drug targets library
Content: genes that change under drugs that target the kinase (L1000)

Genes (450):
AARS1, TAOK3, GPX3, HBEGF, S100A2, FABP5, SLCO4A1, SKAP2, HMGA2, SPG11, SOX17, ENO2, CD52, BHLHE41, PDCD4, HAUS4, GRIA2, COL9A3, ERBB3, PARP2, SLC6A14, JAG1, TXLNA, SCGB1A1, PITPNC1,
LEPROTL1, CST7, H2AC6, PTPN12, CALM1, TRDV3, HADHA, HSD17B8, ABCB1, S100P, AUTS2, RRAGC, SLC2A10, CFD, FN1, SERPINB1, HSPA8, MTSS1, GATA3, ETV5, ZFP36, MFAP5, HSPA1A, SHMT2, KLK10,
HNRNPC, AQP3, NUPR1, PTPRE, BCL2A1, KRT20, TRIB2, NET1, TGFB1, TFPI2, DUSP4, COL6A2, CTSH, TNFRSF21, GSPT2, PKIG, SEMA3A, HSPH1, ATIC, BAG3, CD24, ECM1, CCND2, CD200, CCN2,
COL14A1, PIEZO2, SERPINB4, SLC7A1, EGR1, ACTN1, RHCG, PLAU, EGR3, SPINT2, DUSP6, IL27RA, CDC25A, NPY, BMP2, SYBU, MAFF, SLC3A2, MRPS18B, FAP, DEFB1, CCND1, PYCR1, TSPYL5, TGFA,
MATN2, TFRC, CLDN10, SLC38A1, PLAAT4, PPARG, ZNF124, MBNL2, HERPUD1, IER3, WFDC2, PHGDH, IMPDH2, QPRT, PMP2, NT5E, PCOLCE2, DDIT4, DNAJB6, CD9, DUSP7, CXCL1, TMEM158, EFHD2, SPRY4,
CIRBP, EPHA2, TGM2, COCH, ETV1, MAP1LC3B, STK17A, TOX, KRT13, NUDT9, N4BP2L2, NAP1L1, LANCL1, PI3, CDA, PHLDA2, NEAT1, IL7R, IGFBP3, QKI, IFRD1, AP2B1, JMJD6, HSPA13, COL6A1,
YARS1, KRT8, HS3ST1, HGF, MLLT11, PTGIS, MMP7, CHI3L1, MUC2, CLN3, BEX1, RIPK4, CX3CR1, HSPA6, S100A8, CYBA, SERPINB3, TLK1, KRT6B, CPM, TP53, GLRX, PLIN2, ADORA2B, MSMO1,
ACKR3, CES2, ABLIM1, GLS, STC1, MALL, SELENOP, FOSL1, HBD, CDC42EP4, IER5, AKR7A2, BICD2, PRTN3, STX1A, PLK2, SPRY2, TGFBR2, EFS, ALDOB, ATF4, GSAP, BST2, BMP4, LDLR,
GCH1, ARL4C, HPGD, PHLDA1, PLSCR3, SPTBN1, CA12, EGLN1, ADRB2, TCEA1, ITGA4, TXNL4B, DNAJB2, PEG10, TGFBI, GEM, ATF3, DNAJB1, TM4SF1, ASS1, RGS4, PLPP1, POPDC3, MALT1, LAMC2,
UCHL1, GBP2, SORD, ID1, CBS, CLDN18, CDH6, TSC22D3, CDK2AP1, DDIT3, INSM1, TMT1A, PIK3C2B, MTUS1, CCND3, SOX9, MTCL1, ELANE, PNP, RAB31, ARHGAP32, PDP1, SEL1L3, GABRP, GSTP1,
TRIM2, GOT1, DCBLD2, ADAMTS1, FOXD1, CYBRD1, LYZ, RHOBTB3, PLAUR, ASNS, FLNB, CSNK1E, GARS1, BTNL8, POLR2I, SPON1, PTGS2, KRT81, C4BPB, SLC7A5, DHRS2, PDIA3, NRN1, PBLD, COQ10B,
TPSAB1, SLC34A2, TRIB3, PIGB, TBL1X, TUBA1A, GUCY1A1, SYNCRIP, SLC14A1, CCL5, SMTN, PCK2, CCNB1IP1, KLK6, EMP1, APOC1, EFEMP1, CCL20, SQLE, CRYBG1, ALDH6A1, TNPO1, MAPK1IP1L, TAF1D, EFNA1,
KYNU, SPRR3, ANXA2, ELK3, CXCL8, TIMM17B, SLC20A1, FOXO1, ENC1, COL6A3, KLK11, SARS1, IARS1, CD58, ITGA3, SFRP1, XPOT, PEG3, GLUL, CPS1, HAX1, IQGAP2, PRR7, CDKN1A, SH3TC1,
SCGB2A1, CXCL5, APOD, KCNMA1, TMSB15A, MYO1D, DKK1, HMGCS1, SH2B3, QPCT, TARS1, CRCT1, TRD, DKK4, NCAM1, SPRR1B, B4GALT5, FOSL2, SPINK1, PLK1, TIMP3, CADM1, PSMD12, ITM2C, COLEC12,
SMAD7, ERP29, CHMP4A, MCOLN1, RUNX3, TPP1, OSBPL8, TIAM1, SEPTIN6, TUBA4A, MAP2K3, EMX2, LIF, DAPK1, MYC, SLC7A11, TNFAIP3, HOXC6, DDB2, POSTN, PTN, SLC24A3, COBLL1, IL6ST, NEK7,
ERBB2, KIF20A, PLA2G2A, JUNB, SH3YL1, PSAT1, CEMIP2, HES1, LRP8, ALOX5, UGCG, TACSTD2, ANKRD10, SLPI, S100A9, ADA, RGS17, EREG, MN1, CYTL1, ETS2, PCSK1, LBH, KAZN, SYT1,
CCL2, MOK, IL13RA2, EPRS1, WSB2, TYMP, ABAT, FABP4, STC2, MTERF3, EIF5, NETO2, BIK, SOX2, CTH, FABP1, CD44, NBPF10, ALDH1A3, NCOA1, DEPTOR, VDAC1, OLR1, PTPRD, RAD23B,
SORL1, FEZ1, AMIGO2, GNB5, GMFG, NBR1, NFE2L3, TMSB15B, AHNAK, RRS1, KAT6B, TPSB2, PBX3, DUSP5, CARS1, GPRC5A, MARCHF8, MME, CSTA, SELENBP1, IFRD2, LTB, MMD, SPRR1A, MAPT

Set: BRAF.RAF1 CPC014 A375 6H:BRD-K56343971-001-01-5:10
